Organism: Homo sapiens
Source: Enrichr library LINCS L1000 Chem Pert
Set type: genes differentially expressed after treatment with a drug or compound
Resource: https://clue.io/

Up-regulated or higher (26):
AAK1, ADAMTS8, AGL, AKR7A3, AMACR, ANKRD12, ASMT, BLNK, BLOC1S1, CASP10, CD81, COG7, DDX19A, DNAJB4, DNTTIP2, EIF4B, ERG, GOLGB1, HAB1, HESX1, IFNA2, NUBP2, PHKB, RPA2, TTC23,
ZNF821

Down-regulated or lower (24):
APOC4 ASGR2 ATP6V1E1 CHD8 CYP2A7 DEFB4A DHRS2 DOCK6 DPYD DRAM1 ERG28 HUS1 KIRREL1 MTERF3 PATJ PDGFRL PPWD1 PSMC6 PTK2B RAB3GAP1 SLC5A6 TBC1D31 TRMT5 YME1L1

Set: CPC003 PC3 6H-brl 37344, sodium salt-10.0
